Organism: Homo sapiens
Source: Enrichr library LINCS L1000 Chem Pert
Set type: genes differentially expressed after treatment with a drug or compound
Resource: https://clue.io/

Up-regulated or higher (143):
- HMOX1 (heme oxygenase 1)
- PPFIBP2 (PPFIB scaffold protein 2)
- MVB12B (multivesicular body subunit 12B)
- PRPF18 (pre-mRNA processing factor 18)
- TCP10L (t-complex 10 like)
- DLGAP4 (DLG associated protein 4)
- GOLGA2 (golgin A2)
- SYNRG (synergin gamma)
- ETV2 (ETS variant transcription factor 2)
- TANC2 (tetratricopeptide repeat, ankyrin repeat and coiled-coil containing 2)
- CPD (carboxypeptidase D)
- MTMR7 (myotubularin related protein 7)
- ZWINT (ZW10 interacting kinetochore protein)
- MEIS3P1 (Meis homeobox 3 pseudogene 1)
- ZWILCH (zwilch kinetochore protein)
- WFDC8 (WAP four-disulfide core domain 8)
- GABPB1 (GA binding protein transcription factor subunit beta 1)
- AGO2 (argonaute RISC catalytic component 2)
- ARID4B (AT-rich interaction domain 4B)
- POU3F2 (POU class 3 homeobox 2)
- CNPPD1 (cyclin Pas1/PHO80 domain containing 1)
- ITIH4 (inter-alpha-trypsin inhibitor heavy chain 4)
- LDLRAP1 (low density lipoprotein receptor adaptor protein 1)
- CAST (calpastatin)
- NPHP4 (nephrocystin 4)
- ITGB5 (integrin subunit beta 5)
- RPAIN (RPA interacting protein)
- TG (thyroglobulin)
- ZBTB24 (zinc finger and BTB domain containing 24)
- DCAF11 (DDB1 and CUL4 associated factor 11)
- AKIRIN2-AS1
- MAB21L1 (mab-21 like 1)
- PNP (purine nucleoside phosphorylase)
- ARHGAP22 (Rho GTPase activating protein 22)
- ZXDC (ZXD family zinc finger C)
- MT1G (metallothionein 1G)
- PLEKHH3 (pleckstrin homology, MyTH4 and FERM domain containing H3)
- MIA2 (MIA SH3 domain ER export factor 2)
- NEU2 (neuraminidase 2)
- IDS (iduronate 2-sulfatase)
- DKFZP434A062 (uncharacterized LOC26102)
- CYP2E1 (cytochrome P450 family 2 subfamily E member 1)
- KCNJ12 (potassium inwardly rectifying channel subfamily J member 12)
- NRP1 (neuropilin 1)
- ACAA2 (acetyl-CoA acyltransferase 2)
- VARS1 (valyl-tRNA synthetase 1)
- COPS7B (COP9 signalosome subunit 7B)
- DTNA (dystrobrevin alpha)
- INF2 (inverted formin 2)
- ENSA (endosulfine alpha)
- TAF1D (TATA-box binding protein associated factor, RNA polymerase I subunit D)
- PRLR (prolactin receptor)
- CAV2 (caveolin 2)
- CDC14A (cell division cycle 14A)
- HAVCR1 (hepatitis A virus cellular receptor 1)
- INHBE (inhibin subunit beta E)
- CAP1 (cyclase associated actin cytoskeleton regulatory protein 1)
- CFAP68 (cilia and flagella associated protein 68)
- P2RY2 (purinergic receptor P2Y2)
- PPIA (peptidylprolyl isomerase A)
- PRKX (protein kinase cAMP-dependent X-linked catalytic subunit)
- CLDND1 (claudin domain containing 1)
- TAPBPL (TAP binding protein like)
- ATP2C1 (ATPase secretory pathway Ca2+ transporting 1)
- PRR14 (proline rich 14)
- UCP3 (uncoupling protein 3)
- RPA1 (replication protein A1)
- PIGF (phosphatidylinositol glycan anchor biosynthesis class F)
- AKT1 (AKT serine/threonine kinase 1)
- PGGT1B (protein geranylgeranyltransferase type I subunit beta)
- RASGRF1 (Ras protein specific guanine nucleotide releasing factor 1)
- GTF2H2B (general transcription factor IIH subunit 2B (pseudogene))
- KCND3 (potassium voltage-gated channel subfamily D member 3)
- PLPBP (pyridoxal phosphate binding protein)
- ITGB2 (integrin subunit beta 2)
- NBR1 (NBR1 autophagy cargo receptor)
- LSM14A (LSM14A mRNA processing body assembly factor)
- FBXO9 (F-box protein 9)
- ARHGAP19 (Rho GTPase activating protein 19)
- NOX4 (NADPH oxidase 4)
- KIF15 (kinesin family member 15)
- IFT122 (intraflagellar transport 122)
- IGHMBP2 (immunoglobulin mu DNA binding protein 2)
- AASS (aminoadipate-semialdehyde synthase)
- DTX2 (deltex E3 ubiquitin ligase 2)
- MRPL15 (mitochondrial ribosomal protein L15)
- PATJ (PATJ crumbs cell polarity complex component)
- DSN1 (DSN1 component of MIS12 kinetochore complex)
- CEP76 (centrosomal protein 76)
- CDKN2D (cyclin dependent kinase inhibitor 2D)
- COPS8 (COP9 signalosome subunit 8)
- ITGA2B (integrin subunit alpha 2b)
- ZNF768 (zinc finger protein 768)
- PTPRJ (protein tyrosine phosphatase receptor type J)
- SFRP1 (secreted frizzled related protein 1)
- GCLC (glutamate-cysteine ligase catalytic subunit)
- HUS1 (HUS1 checkpoint clamp component)
- REEP4 (receptor accessory protein 4)
- ARID5B (AT-rich interaction domain 5B)
- ING1 (inhibitor of growth family member 1)
- TBC1D1 (TBC1 domain family member 1)
- PTPN21 (protein tyrosine phosphatase non-receptor type 21)
- TCF12 (transcription factor 12)
- LMO4 (LIM domain only 4)
- NPRL3 (NPR3 like, GATOR1 complex subunit)
- H2BC8 (H2B clustered histone 8)
- NCR3 (natural cytotoxicity triggering receptor 3)
- GGCX (gamma-glutamyl carboxylase)
- RTN3 (reticulon 3)
- PRDM5 (PR/SET domain 5)
- HTR5A (5-hydroxytryptamine receptor 5A)
- PPFIBP1 (PPFIB scaffold protein 1)
- WSB1 (WD repeat and SOCS box containing 1)
- KCNJ3 (potassium inwardly rectifying channel subfamily J member 3)
- MAP2K2 (mitogen-activated protein kinase kinase 2)
- CLU (clusterin)
- LIMCH1 (LIM and calponin homology domains 1)
- DNAJC6 (DnaJ heat shock protein family (Hsp40) member C6)
- TALDO1 (transaldolase 1)
- CXCR5 (C-X-C motif chemokine receptor 5)
- ULK2 (unc-51 like autophagy activating kinase 2)
- CYP1A2 (cytochrome P450 family 1 subfamily A member 2)
- KCNA3 (potassium voltage-gated channel subfamily A member 3)
- NRXN2 (neurexin 2)
- DNMT1 (DNA methyltransferase 1)
- EPN2 (epsin 2)
- COMMD8 (COMM domain containing 8)
- NOP14-AS1 (NOP14 antisense RNA 1)
- SRSF11 (serine and arginine rich splicing factor 11)
- PCMT1 (protein-L-isoaspartate (D-aspartate) O-methyltransferase)
- ETF1 (eukaryotic translation termination factor 1)
- PPP3R1 (protein phosphatase 3 regulatory subunit B, alpha)
- PPP1CA (protein phosphatase 1 catalytic subunit alpha)
- CR2 (complement C3d receptor 2)
- ZXDB (zinc finger X-linked duplicated B)
- AOX1 (aldehyde oxidase 1)
- COCH (cochlin)
- CEP68 (centrosomal protein 68)
- L1CAM (L1 cell adhesion molecule)
- NPTN (neuroplastin)
- CCL17 (C-C motif chemokine ligand 17)
- PTGDR (prostaglandin D2 receptor)
- PSORS1C2 (psoriasis susceptibility 1 candidate 2)

Down-regulated or lower (154):
AASDHPPT, ABCD1, ABCF3, ACSBG1, ACTB, ACTN4, ADAM3A, ADAM5, ADCK2, ADCY1, ADGRB3, ADGRG3, ADI1, ADM, AKAP17A, ALAD, ALDH6A1, AMZ2, ANKMY1, AP1M2, APC2, ARF1, ARFIP2, ARG2, ARHGAP25,
ARL4C, ARNT2, ASAH1, ASB1, ASGR2, ASS1, ATP6V1D, ATPAF2, ATXN7L1, BAHD1, BCAP29, BCLAF1, BID, BLK, BLVRA, BTC, C2CD2, CACFD1, CAPN2, CAPN3, CAPNS1, CAPRIN1, CASP2, CASP3, CCDC33,
CCR10, CD7, CD86, CDC123, CDC6, CEP135, CER1, CES3, CHMP6, CISD1, CLSTN1, CNOT4, COL8A1, COPB2, CYP1A1, DAXX, DCP1A, DCTN3, DDX19A, DEGS1, DENND3, DHRS2, DHRS7B, DIAPH2-AS1, DNAH17,
DNAJA3, DNAJC4, DNASE2, DNPH1, DPP4, DPY19L2P2, DSCR4, DTX3, DUSP3, EIF4A1, ESRRA, ESS2, ETV1, FAM163A, FBXO38, FBXW7, FDFT1, FGF18, FGFR1, FLJ11292, FN1, G3BP2, GABRR2, GATA3, GBE1,
GFER, GFI1B, GIP, GNG11, GOLGA7, GOSR2, GTF2E2, GUCY1A2, GUK1, H1-1, HADHA, HEXIM1, HHEX, HIP1R, HLA-DMA, HOXA5, IGL, KIFBP, KNOP1, LAGE3, LBR, MAPK13, NR2F6, NUSAP1, OXCT1,
PLXND1, PRB1, PSMC6, PTGS1, PTK2B, PUM2, PVRIG, QTMAN, RAB27A, RAC2, RALA, RRN3, RTL10, SATB1, SIRT5, SKP1, SLC25A16, ST3GAL5, STAT5B, TARBP1, TFDP1, TGFBR2, TIMM17B, TM9SF3, TMEM258,
TOR1A, TXNL4B, ZMIZ1, ZNF274

Gene list: CPC014 MCF7 24H-BRD-K50140147-10.0
